Organism: Homo sapiens
Source: Enrichr library Diabetes Perturbations GEO 2022
Set type: genes differentially expressed in disease samples or models against controls
Resource: https://appyters.maayanlab.cloud/#/Gene_Expression_T2D_Signatures

Up-regulated or higher (180):
NCAPH, IGSF1, CIRBP, PHACTR1, MAD2L1, HMGN2, MYO18B, FOXM1, CDCA8, UBE2U, MME, UBE2C, ADGB, MIA, KRT20, ECT2, DCAKD, PIPOX, GLP1R, PAPSS2, MBOAT2, TPX2, CAPN6, GINS1, ADAMTS9,
PER2, ARHGAP36, GPC3, TSPAN1, SCNN1B, CDK1, SOX4, LDLR, TAF1D, C2CD4B, GHRL, ITM2A, PRSS53, VAT1L, POLR3G, FHDC1, TRIB1, CLDN6, PRC1, HMMR, RNF182, ASPM, KIF15, KIF22, MSLN,
AMMECR1, SYTL4, FKBP1B, TET1, NID2, RPS6KA6, TINAG, GJD2, KIF18B, PBK, GEN1, CDHR1, CCNB1, CNTFR, GALNT14, CDKN3, ANGPTL7, ALDOC, DEFB1, GALR1, SLC2A2, JUN, SCGN, ADAMTS17, SDE2,
VIPR1, PGA5, ALB, EGR2, NKX6-1, SHCBP1, JUNB, GPX8, FOSB, BCL6B, PROC, PRKAR2B, CCNB2, RDM1, NR4A1, CKS2, CENPM, ERRFI1, TAF7, BORA, UCN3, TMEM215, NREP, DTL, CLDN18,
ACOT1, MAOB, PPP1R1A, CDCA3, CRYL1, TYMS, MYO3A, PRMT1, TSEN15, HACD1, PLCXD3, MIDN, ACVR1C, KIF18A, AP1S2, STRA6, FAM151A, AGR2, NXPH2, MLXIPL, NT5DC2, NCAPG2, APLNR, ANLN, DUSP18,
CCNA2, IER2, HBEGF, CENPW, IGF2BP2, SACK1D, ITGA6, CLIC6, SRF, EPHA7, ILF2, RASD1, ATF3, POLE, MLF1, FRZB, FKBP10, FOS, B4GALNT3, TMEM229B, CXCL2, E2F8, SLC30A8, BIRC5, PTGR1,
FAM163A, GAD1, UBALD1, MGAM, OCIAD2, KIF11, SPOCK2, BUB1, HJURP, SULT1C2, CENPF, FFAR1, NPAS4, SRD5A1, IGF2, GIPR, NYNRIN, EGR1, EID3, KNTC1, BEX4, PLCH1, STIL, MTHFD1, INSRR,
FRAS1, MACROD2, GSTA4, AMIGO3, NNAT

Set: GSE41203 DBX NoObeseDiabet Mm Chip Islets
Study: GSE41203
